Organism: Homo sapiens
Source: Enrichr library LINCS L1000 Chem Pert
Set type: genes differentially expressed after treatment with a drug or compound
Resource: https://clue.io/

Up-regulated or higher (17):
ADH5, AMDHD2, ANGPT2, ASMTL, ATP2B1, ATP6V1E1, HBS1L, HEMK1, IGF2BP2, IQSEC3, JPT2, KAT7, KHDRBS3, MELK, PRY, SMARCD2, XYLB

Down-regulated or lower (4):
SRCAP PIN1P1 EPB41L1 CIB2

Gene set: CPC014 MCF7 6H-gr-239-10.0
